HI-TOPK-032_KATO III
Homo sapiens, Harmonizome dataset Tahoe Therapeutics Tahoe 100M Perturbation Atlas

HI-TOPK-032 perturbation in KATO III cell line (Tahoe Therapeutics)

Set type: drug perturbation
Association: gene-drug perturbation associations by differential expression of gene following drug perturbation
Measurement: gene expression by RNA-seq

Increased expression (100):
HSP90AA1 LMO7 CEACAM5 SPTBN1 LCN2 ASPH HSP90AB1 ANXA1 ITGA2 EMP1 MYOF ITGA6 CALM2 CALR TNFRSF21 MYH9 TM4SF1 MBNL2 MYO1E GDA HSPA8 EZR PLEC SRRM2 RPS6
SLTM FLNB MACC1 EEPD1 AREG CYP3A5 NCEH1 AKAP13 RPS12 EHBP1 MKI67 ATP1B1 PTPRK DOCK5 HNRNPA2B1 MCU NEDD4L NPM1 UBASH3B IFI6 CAPN8 SPTAN1 DST EFNA5 TPM3
LAMA4 APLP2 CATSPERB EPS8 FAT1 SMAD3 SEPTIN9 DSTN RPS3 GMDS S100A10 TJP1 SLC38A2 SP100 AHNAK2 SMC1A ATF7IP2 PDLIM5 MBNL1 CEMIP SGMS2 TMC5 SET POF1B DNAJA1
DNAJC5 PTMA MACF1 CTTN ARHGAP21 HSPH1 FLNA SOX4 SLC12A2 SLK SNX9 PPP1R15A LIMA1 RPS17 EDN1 CSNK1A1 LMNA TMSB4X IFI27 PSD3 ZSWIM6 ASTN2 MAML2 INTS6 PCSK5

Decreased expression (100):
FGFR2, HSPA5, B2M, HSD17B12, CTNNB1, RPL35A, SCD, RPLP1, SLC25A36, HLA-E, S100P, PGK1, ASNS, HSP90B1, GARS1, RAB1A, LOC112694756, NPSR1, TAX1BP1, INSIG1, ARFGEF2, SAMD12, ZFAND3, ATF5, ACACA,
BIRC6, WDR45B, GFPT1, EIF1, FDFT1, DLG1, TMEM123, RALGAPA2, AGAP1, RBM39, COPB2, TES, TNKS, KDM3A, TNFRSF10B, ZCCHC7, DNAJC3, RAB6A, POTEF, ZNF292, ACSL3, ANKHD1, PRSS3, TMSB10, IARS1,
RRBP1, RB1CC1, CD46, ACSL4, NF1, MUC17, AVL9, UBE4A, CLTC, LYZ, ANLN, TAF1D, XPO1, SPINT2, RSF1, PPDPF, EPCAM, HERPUD1, ALDOC, FASN, HLA-C, PIAS1, HMGA1, MINDY2, DEK,
AGR2, SEC63, ACSL1, CLDN7, CD164, RPS21, MSMO1, ZMYND8, PABPC1, LMAN1, MTHFD2, KMT2A, WSB1, RTN3, RPS19, ACBD3, KLHL24, ACSS2, CANX, S100A9, CEACAM6, WARS1, HLA-A, SLC38A1, SREBF2
